# MGS1442 Murine quad STAT5ab KO v WT GSE14710

Organism: Mus musculus
Source: Enrichr library SysMyo Muscle Gene Sets
Set type: genes differentially expressed in disease samples or models against controls
Resource: http://sys-myo.rhcloud.com/

Down-regulated or lower (125):
- Epm2aip1 (EPM2A interacting protein 1)
- Egr1 (early growth response 1)
- Nrep (neuronal regeneration related protein)
- Rnf126 (ring finger protein 126)
- Acot11 (acyl-CoA thioesterase 11)
- Dkk3 (dickkopf WNT signaling pathway inhibitor 3)
- Cacna2d4 (calcium channel, voltage-dependent, alpha 2/delta subunit 4)
- Sema3a (sema domain, immunoglobulin domain (Ig), short basic domain, secreted, (semaphorin) 3A)
- Ramp1 (receptor (calcitonin) activity modifying protein 1)
- Ssx2ip (SSX family member 2 interacting protein)
- Gatb (glutamyl-tRNA amidotransferase subunit B)
- mt-Nd5 (NADH dehydrogenase 5, mitochondrial)
- E130215H24Rik (RIKEN cDNA E130215H24 gene)
- Wls (wntless WNT ligand secretion mediator)
- 2310040G07Rik (RIKEN cDNA 2310040G07 gene)
- Snhg6 (small nucleolar RNA host gene 6)
- Crybg3 (beta-gamma crystallin domain containing 3)
- Tmsb15a (thymosin beta 15a)
- Pla2g7 (phospholipase A2, group VII (platelet-activating factor acetylhydrolase, plasma))
- Myo10 (myosin X)
- Cpped1 (calcineurin-like phosphoesterase domain containing 1)
- Pdk4 (pyruvate dehydrogenase kinase, isoenzyme 4)
- Cited2 (Cbp/p300-interacting transactivator, with Glu/Asp-rich carboxy-terminal domain, 2)
- Hspa12b (heat shock protein family A (Hsp70) member 12B)
- Ar (androgen receptor)
- Mylk2 (myosin, light polypeptide kinase 2, skeletal muscle)
- Ppp1r3b (protein phosphatase 1, regulatory subunit 3B)
- Amy1 (amylase 1, salivary)
- Stat5b (signal transducer and activator of transcription 5B)
- Hjv (hemojuvelin BMP co-receptor)
- Slc16a1 (solute carrier family 16 (monocarboxylic acid transporters), member 1)
- Pold1 (polymerase (DNA directed), delta 1, catalytic subunit)
- Sdccag8 (serologically defined colon cancer antigen 8)
- Mpnd (MPN domain containing)
- Fam20a (FAM20A, golgi associated secretory pathway pseudokinase)
- Grik4 (glutamate receptor, ionotropic, kainate 4)
- Dbn1 (drebrin 1)
- Actr3b (ARP3 actin-related protein 3B)
- Arhgef3 (Rho guanine nucleotide exchange factor 3)
- B4galt4 (UDP-Gal:betaGlcNAc beta 1,4-galactosyltransferase, polypeptide 4)
- Trim24 (tripartite motif-containing 24)
- Themis3 (thymocyte selection associated family member 3)
- Ivns1abp (influenza virus NS1A binding protein)
- Socs2 (suppressor of cytokine signaling 2)
- Gm11738 (predicted gene 11738)
- Herc1 (HECT and RLD domain containing E3 ubiquitin protein ligase family member 1)
- Tmem37 (transmembrane protein 37)
- Syne1 (spectrin repeat containing, nuclear envelope 1)
- Amotl1 (angiomotin-like 1)
- Aldh9a1 (aldehyde dehydrogenase 9, subfamily A1)
- Alpk2 (alpha-kinase 2)
- Ppp3cc (protein phosphatase 3, catalytic subunit, gamma isoform)
- 1700066J03Rik (RIKEN cDNA 1700066J03 gene)
- Ifitm10 (interferon induced transmembrane protein 10)
- Fam221a (family with sequence similarity 221, member A)
- Zfp367 (zinc finger protein 367)
- Slc4a3 (solute carrier family 4 (anion exchanger), member 3)
- Ramp2 (receptor (calcitonin) activity modifying protein 2)
- Mrps18a (mitochondrial ribosomal protein S18A)
- Stat5a (signal transducer and activator of transcription 5A)
- Igfbp2 (insulin-like growth factor binding protein 2)
- Akt1 (Akt serine/threonine kinase 1)
- Nudt21 (nudix hydrolase 21)
- Kcnk1 (potassium channel, subfamily K, member 1)
- Med6 (mediator complex subunit 6)
- Fam76a (family with sequence similarity 76, member A)
- Cd164 (CD164 antigen)
- Nek9 (NIMA (never in mitosis gene a)-related expressed kinase 9)
- Cd300lf (CD300 molecule like family member F)
- Krt76 (keratin 76)
- Kank3 (KN motif and ankyrin repeat domains 3)
- Ceacam9 (CEA cell adhesion molecule 9)
- Alox12e (arachidonate lipoxygenase, epidermal)
- Itpr1 (inositol 1,4,5-trisphosphate receptor 1)
- Higd1a (HIG1 domain family, member 1A)
- Ubxn11 (UBX domain protein 11)
- Gm20484
- Htra1 (HtrA serine peptidase 1)
- Mlh1 (mutL homolog 1)
- Acsl4 (acyl-CoA synthetase long-chain family member 4)
- Ccn2 (cellular communication network factor 2)
- Palmd (palmdelphin)
- Plbd1 (phospholipase B domain containing 1)
- Duoxa1 (dual oxidase maturation factor 1)
- Slc43a3 (solute carrier family 43, member 3)
- Ucn2 (urocortin 2)
- Tmem126b (transmembrane protein 126B)
- Cd28 (CD28 antigen)
- Ube2ql1 (ubiquitin-conjugating enzyme E2Q family-like 1)
- Trpm7 (transient receptor potential cation channel, subfamily M, member 7)
- Mtmr10 (myotubularin related protein 10)
- Clec1a (C-type lectin domain family 1, member a)
- Mchr1 (melanin-concentrating hormone receptor 1)
- Gclm (glutamate-cysteine ligase, modifier subunit)
- Rbmx2 (RNA binding motif protein, X-linked 2)
- Per2 (period circadian clock 2)
- Slc30a2 (solute carrier family 30 (zinc transporter), member 2)
- Npnt (nephronectin)
- Slc10a6 (solute carrier family 10 (sodium/bile acid cotransporter family), member 6)
- Mcf2l (mcf.2 transforming sequence-like)
- Cdh4 (cadherin 4)
- Tmod1 (tropomodulin 1)
- 9430038I01Rik (RIKEN cDNA 9430038I01 gene)
- Mybpc3 (myosin binding protein C, cardiac)
- Tbc1d4 (TBC1 domain family, member 4)
- Trpd52l3 (tumor protein D52-like 3)
- Syce1l (synaptonemal complex central element protein 1 like)
- 1700001O22Rik (RIKEN cDNA 1700001O22 gene)
- Spink2 (serine peptidase inhibitor, Kazal type 2)
- AI317395
- Nudt18 (nudix hydrolase 18)
- Nampt (nicotinamide phosphoribosyltransferase)
- Snrpn (small nuclear ribonucleoprotein N)
- Polk (polymerase (DNA directed), kappa)
- Cradd (CASP2 and RIPK1 domain containing adaptor with death domain)
- Casp12 (caspase 12)
- Armcx4 (armadillo repeat containing, X-linked 4)
- Eaf2 (ELL associated factor 2)
- Nmrk1 (nicotinamide riboside kinase 1)
- Lifr (LIF receptor alpha)
- Ddah1 (dimethylarginine dimethylaminohydrolase 1)
- Peli2 (pellino 2)
- Pnpla8 (patatin-like phospholipase domain containing 8)
- Tigar (Trp53 induced glycolysis regulatory phosphatase)
- Ctxn3 (cortexin 3)

Study: GSE14710
